CPC019 VCAP 24H-BRD-K00627859-10.0
Homo sapiens, Enrichr library LINCS L1000 Chem Pert

Set type: genes differentially expressed after treatment with a drug or compound
Resource: https://clue.io/

Up-regulated or higher (65):
TPI1, AKT1, HBB, DST, CEP72, PID1, TAX1BP1, ADCY9, STK10, FGA, ESYT1, PKP3, CCNA2, ETV2, AGPAT3, CEBPZ, ACKR4, DPT, CCKAR, ALDOA, LMF2, JPT2, IDH2, AGPAT4, CEBPD,
C6orf120, CCDC144A, ARHGEF3, CAMK2B, FUBP1, L1CAM, ASPN, HADHA, IDH3A, PPP1R14B, BABAM2, P2RY2, GAR1, CRBN, DTX2, ALPG, ZZEF1, HLF, GNAT1, APOBEC3G, IDH1, CDKN2D, KBTBD11, CCR3, FFAR2,
CREB1, P2RY14, CLEC1B, PLS1, CALM1, EN2, ALDH9A1, NPR2, CD40, IFT122, ATP11B, ITSN2, RAB11B, CAPRIN1, ABCC3

Down-regulated or lower (67):
ALOX12B AMD1 CABIN1 ARL1 CDC42EP3 CROCC ASGR1 CUL9 SMNDC1 UBE3B ZMYM2 PRKACA ALOX12 GART LAGE3 SHB RRN3 ATRN CLCA1 RPL39L ATP2C1 AMH EIF4EBP1 PPP1R13B ST3GAL5
ATG4B FLI1 LDAH TENT4A BZW1 DSN1 CASP3 ABHD5 CTTN CCND2 CPNE6 TPD52L2 SRC FKBP4 TGFBR2 CHD9 YJU2 DPP6 PTPRC ATP8B4 UBR7 RFX5 ODR4 LPGAT1 GP2
FOLH1 HSPA1A H2AC6 CPOX CRK EED ETV7 URI1 CNOT4 JADE2 GZMA GUCY1A2 H2AC4 GRAMD4 BSPRY CDS1 COX5B
